Gene list: BRD-K69840642_HDAC6 inhibitor ISOX_HA1E_24.0_h_10.0_um
Species: Homo sapiens
Database: Harmonizome dataset LINCS L1000 CMAP Signatures of Differentially Expressed Genes for Small Molecules
Set type: small molecule perturbation
Association: gene-small molecule associations by differential expression of gene following small molecule perturbation
Measurement: gene expression by L1000 assay

Increased expression (202):
NFIL3 MAF SHTN1 BCL11B AKR1C3 FAM117A ADGRL2 BPHL H2BC12 CCND3 RNF167 ACOT7 MAN1C1 CRABP1 REEP1 GATA3 LIPA PBXIP1 ABCC3 KIAA0513 TNC ANKS1A EPAS1 CREG1 BCL6
ATP1A1 TXNRD1 SPP1 BLVRB VWA5A NEFL TRAPPC6A SCPEP1 TRPS1 CA2 FAM107A ADCY2 PCDH17 MTUS1 ALDOC SHC1 CAV2 CD24 CHI3L1 CCDC85B PSAP PTN LBH NAMPT AKR1C1
TLR2 THEMIS2 DUSP5 NEAT1 PEG10 TRIB2 ATP1B1 PTPN1 RNF128 DUSP6 CX3CR1 HES1 SERPINI1 TUBB2B PRKACA NPC1 EDNRB GPR37 BTG2 H2BC5 CYFIP2 SOX4 ZNF277 SYT1 STOM
OLFM1 LIPG PCDH9 KCTD12 GPX3 NIT1 ADGRF5 DHRS2 ARHGAP29 MAPT G0S2 JAK1 KIF5C PRKAR2B PTGER4 SCNN1A GM2A NQO2 ZFP36 TSPAN13 EDNRA ACKR3 NMT2 NPY1R RB1CC1
H2AC6 RNMT GRK5 SERPINB9 MAST3 FBXO2 VNN1 THBD HLA-DQA1 GATM ALOX5AP ADCY9 SELENOP JAG1 PROM1 SEMA3A SEPHS2 STX1A CHST15 RAP1GAP HERC1 H1-2 FGFR4 PALLD TIPARP
CLPTM1 MCOLN1 TNIK CCNG2 MEF2C CYP26B1 OSBPL10 CALCA ABCD3 NDRG1 NDNF ASPH MAPRE2 GCLC HECA SKAP2 TKTL1 ADH1B ITM2A AKR1B10 MAN2B1 GLRX CITED2 NEU1 G6PD
PCSK1 NELL2 JARID2 TIMP3 1060P11.3 HOXA5 HEBP1 AGT CYB5R1 SLC46A3 PGBD5 FOXO4 SIX1 CAMK2N1 ADRB2 MEF2A TPD52L1 LGMN SLC1A1 CDH1 NR2F2 NRCAM NHERF1 GIMAP5 COBL
PMAIP1 MARK4 CTR9 CSF1R RGS2 HMOX1 PLA2G15 NEBL ADGRG2 S100A8 NFATC3 EZR CHGB TPP1 CD55 CPVL LPCAT1 TUBB2A GPM6B LTA4H CAV1 CHI3L2 EFNB2 TM7SF2 CPD
FYN RET

Decreased expression (183):
TIMELESS, KIF4A, CYBRD1, CRELD2, STAG2, HACD1, TYMS, KPNB1, MSL1, PDGFC, NBN, SRSF3, CD58, LDLR, PLBD1, DLC1, TLCD3A, TNPO1, ALCAM, OXTR, SHCBP1, RPL37A, ANP32B, NIBAN1, HMGB1,
PLP2, KRT19, KEAP1, FOXM1, ILF3, CELF2, FNDC3B, PGM1, CST3, ANXA1, COL1A1, SLC39A4, SNRPE, ADCY7, MCM7, GREM2, HMGB2, MFAP5, FBXO11, SFRP1, HDDC2, LMNB1, LOX, IL7R, PLK1,
SNRPB, RPL27A, UBE2C, KRT13, CX3CL1, ZMYND11, CCNB2, SOX17, SREK1, RCN1, CDK2AP1, CKAP4, DRAM1, DOCK10, MDK, BASP1, STAG1, HNRNPH1, STXBP2, SPRR3, COL6A2, TOP2A, ARHGEF2, ENOSF1, MPO,
NME4, CXCL11, TRA2B, P4HTM, ARL2BP, KIF20A, PDGFA, SGCB, RPL38, COMT, SLC7A1, CCL2, BAZ1A, DUSP3, HMGB3, FBN1, SRSF7, TGFB1I1, WFDC2, CRIP1, NETO2, MAPK13, RBM3, EIF5, MOK,
FERMT1, IRAK1, CXCL12, COL4A2, STMN1, YWHAE, KLK11, MSLN, NSD2, GLIPR1, DCTD, EMP3, AURKA, ERAP1, KIF18B, ATF5, ATF1, ADAM12, AK4, IFNGR2, PSMB8, APOBEC3B, WSB2, PIGB, EFS,
ECT2, GBE1, DEK, ZBED1, UBE2E1, CDH2, ABR, SELE, TXN, TP53, CREB3L1, NKX3-1, MAFF, ATP6V0E1, SUMO3, DERA, TPM1, COL5A2, NMI, EGF, ACAT2, RPS11, COL1A2, TNFAIP2, ECM1,
CCND1, LOXL1, GRB10, RAD23B, SLCO1B3, AMMECR1, VBP1, PDIA3, CYTH1, ABCC4, SFPQ, SORBS3, KRT5, MARCKS, RPLP2, TXNDC15, NFKBIA, ADI1, POLE2, GTSE1, NSMAF, KRT18, MCM5, PRPS2, PFKL,
CBR3, CENPA, TSPO, MUC16, SRSF2, ZWINT, ZBTB38, STAT6
